# 7d TAC

Organism: Rattus norvegicus
Source: Enrichr library TG GATES 2020
Set type: genes differentially expressed in rat or human cells and tissues after a compound
Resource: https://toxico.nibiohn.go.jp/english/

Genes (210):
Ccnb1, Ect2, Mfsd2a, Enc1, Cct6a, Stac3, Ppara, S100pbp, Ube2c, Tubb2a, Pclaf, Lcn2, Hes1, Rnf126, Atl3, Inhbe, Nr1d2, Mafb, Tcaim, Srfbp1, Irf2bp2, Arrdc3, Spc24, Snap29, Mrpl50,
Slc9d1, Ccnb2, Tmem248, Lgr4, Rcan1, Cenpf, Kif11, Sv2b, Klf15, Map4k4, Nr1d1, Vrk1, Nusap1, Eif4ebp3, Gbp7, Glyatl2, Rfc4, Ccna2, Urad, Tob2, Trib3, Vegfb, Pfn2, Prcp, Abcg8,
St6galnac4, Pf4, Zfp354a, Eri2, Rgs16, Cish, Il6st, Knstrn, Nr0b2, Zfp518b, Thrsp, Ppp2r2a, Tmcc2, Aqp2, Jun, Retreg1, Rapgef4, Tk1, Sh3bp5, Zfp385c, Cdk1, Spidr, Slc6a9, Nupr1, Kif20b,
Igfbp1, Hpcal1, Cep295, Elovl2, Stk36, Crybg2, Ints6, Lgr5, Fundc1, Tubb5, Larp4b, Tsc22d3, Lurap1l, Olr59, Cyp4a8, Slc34a2, Tpgs2, Fyb1, Rab22a, Racgap1, Arhgef26, Mmd2, Hmmr, Tars3, H2ax,
Slc25a25, Crebzf, Mt2, Efna1, Spc25, Pkdcc, Dido1, Dlgap5, Map4k3, Pcmtd2, Cdc42ep4, Csrp1, Aox4, Tef, LOC100912093, Arl4a, Ttk, Clca2, Fan1, Snx18, Slc6a6, Nfkbia, Chrna7, Ikzf5, Fcna,
Aurka, Smc4, Nfe2, Crym, Cldn18, Nfkbiz, Top2a, Gck, Snx14, Il6r, Cic, Pde4b, Tnfrsf9, Ccnd1, RPS4L, Cdc20, Proser2, Dtna, S100a9, Klhl24, Esm1, Tubb4b, Ppp2r5e, Crispld2, Baz2b,
Cyp1a2, Gpr146, Tpm3, Lpin1, Hnrnpa1, Cobll1, Zfp574, Tmem150c, Wsb1, Sds, Ugt2b34, Wdfy1, Lyst, Tmed3, Slc8a1, Zfp36l2, P2rx7, Fxr1, LOC102547700, Igfals, Pals2, Rasgef1b, Cpt1a, Kif20a, Rmi1,
Dtx4, Pou6f1, Mme, B3gnt2, Zfp420, LOC100912202, Pdk4, Heatr4, Cks2, Vsig10l, Rapgef5, Fmo3, Junb, Cdkn3, Hycc2, Acaa2, Ip6k2, Hipk2, Cyp1a1, Spring1, Crem, Prl8a2, Tm7sf2, Adgrf5, Cdca3,
Tbl1xr1, Mki67, Osgin1, Tle1, Hyls1, Cav2, Prc1, Phtf1, Slc4a4, GM4961
